# NINJ1

Organism: Homo sapiens
Source: Harmonizome dataset LINCS L1000 CMAP CRISPR Knockout Consensus Signatures
Set type: gene perturbation
Association: gene-gene associations by differential expression of gene A following perturbation of gene B
Measurement: gene expression by L1000 assay

ninjurin 1. The ninjurin protein is upregulated after nerve injury both in dorsal root ganglion neurons and in Schwann cells (Araki and Milbrandt, 1996 [PubMed 8780658]). It demonstrates properties of a homophilic adhesion molecule and promotes neurite outgrowth from primary cultured dorsal root ganglion neurons.[supplied by OMIM, Aug 2009] (NCBI Entrez Gene Database, 4814)

Increased expression (250):
SSBP2, DNAJA3, CXCL14, ADIRF, PLAAT3, GREM1, PAN2, CDC20, PLXNB2, ZDHHC6, ARNT2, TCTA, CA2, MAP7, KRT7, TNFSF13, MTUS1, TFF1, LIMCH1, TUBA4A, MMP3, CEACAM6, TOX3, ACKR3, COMP,
GALNT7, AKAP8, SULT1C2, HOXC6, SCGB2A2, KIAA0930, CRYAB, ENPP2, PPP1R3C, PALLD, RGS5, CD40, STK26, S100P, DNAJC12, ADAMTS1, SLC39A8, PRKACB, TCIRG1, SQSTM1, CCL19, ACADVL, SCUBE2, RET, NEAT1,
BIRC3, SLC39A14, GAREM1, SCGB1D2, PYGB, GDF15, VCAM1, DOCK9, PFKM, HSPB8, LAMP1, LUM, GCH1, GPC4, RETREG1, TBC1D4, SDC4, DUSP5, PDZK1IP1, ARPC4, PTGDS, PACSIN2, TMEM176B, PRKCSH, BST2,
SKIC2, CASP10, TNIP1, CSGALNACT1, AQP1, BANP, RGS13, H2AC6, TRAF5, LY6E, CXCL13, LONP1, COL14A1, HMOX1, ADAMTS5, NAT1, SOCS1, AMIGO2, NDRG1, DDX39A, FA2H, ACTN4, SLC3A1, JMJD6, CFH,
RND3, FOXO1, SAFB2, ADGRG2, FBP1, CTSA, TIMM13, H1-2, DDX3X, EZR, PNISR, CLU, FAM13A, INSR, PLEKHA5, STXBP2, PLK1, RAP1GAP2, TGFB1, CDIPT, CCNA2, ZBTB18, CRISPLD2, MFAP5, SMC1A,
MGLL, HK2, AHNAK2, RAPSN, NVL, RAB8A, JCHAIN, ADCY9, PGAM1, NUPR1, REEP1, GOLGA4, CXCL9, BMP2, SOWAHC, TSPAN12, SLC38A1, GBP1, UCP2, SERPINB5, PFKFB3, CDC42EP3, LAMA5, CDK11A, SIDT2,
RABEP2, NDNF, SRRT, MAN2C1, ETS2, COL7A1, HSPA1A, ZNF83, RBPMS, PLXNC1, NNMT, ORC1, BRD4, KLF2, OFD1, CDKN1C, UBA1, TBX3, SPRED2, ADGRE5, CST6, APOL1, MICAL1, MGRN1, FTH1,
PRR13, AMDHD2, TAX1BP3, TCIM, FKBP4, PRKD2, STS, LPCAT1, COL4A3, KRT17, PKD1P1, LTBP2, RNF19B, MICALL2, ITPR3, PRDX2, RANGAP1, STAT6, ZDHHC11, SDC1, DST, TPM2, COBLL1, RBM34, ATG2A,
IL15, VPREB3, COL10A1, GAL, PNPLA6, HSPA4, RELB, RNF167, PLCL1, TES, WARS1, FBLN2, EPB41L3, LGALS4, CD81, CXCR4, CEACAM5, CSK, NDUFV1, CXCL6, TSPAN13, STK25, PDZK1, FNBP4, TXLNA,
SEPTIN10, SLC1A1, ARHGEF10, MALL, AEBP1, AKT1, PILRB, SEMA6A, STX16, PXDN, MX2, DNAJB2, ALDOA, MSN, DUSP7, CTBP2, MID1IP1, VEGFA, CHN1, CENPT, ENPEP, CRIP1, ATP2A3, TMPRSS4, FARP1

Decreased expression (248):
GNAS, STAT3, GGH, SIRT3, AREG, SERPINA3, SRPX, ALDH1A1, BPIFA1, CDH3, S100A10, ANXA1, SYNGR3, MUC16, RPS4Y1, CXCL8, DLK1, TUBB2A, OAT, F2R, KRT5, ARID4A, SLC2A3, RRAGA, COG7,
CADM1, GYPC, EIF1AY, IGFBP2, NIBAN1, ENC1, DKK1, ITM2A, A2M, GLUL, CYP1A1, F2RL1, CD48, IFITM1, KRT15, GUSBP3, AP1S2, FOXG1, ADORA2B, PEG3, RPS6KA3, LRRC17, VTCN1, DCBLD2, KCTD20,
HACD3, RELN, RRS1, CLEC2B, PADI2, SERPINF1, LCP2, CSRP3, EMP1, EXOC5, FGA, MGST3, ZNF277, GNA13, ATP2B4, PDP1, CCND2, MAP2K6, TOX, EREG, KDM5D, ALDH5A1, FGG, SMYD2, IL27RA,
USP13, ACP6, BEX1, YIPF5, MLF1, TGFBR2, AHSG, TUBA1A, PXMP2, HP1BP3, APOBEC3B, ATXN1, IGF2BP3, SMURF2, PHACTR1, CD59, PAK3, ADK, TACSTD2, FABP7, JAG1, ATP8B1, CEMIP, UBE2E3, ITIH2,
RGS10, TM4SF1, MAP3K1, ALDH7A1, AZIN1, RPA3, SMAD5, CD200, ELOVL2, ASGR2, VSIG4, PTN, FOXC1, CCNG1, TSPAN6, FMO2, NUDT21, CES1, PAPSS1, DHRS2, CD9, SERPINA7, PLCB1, ZNF652, GPR65,
STEAP1, MAPK14, DNAJC9, GABRP, SRSF1, COMMD10, RPS5, RCN2, H2AC25, IFT57, NPIPB3, DAZAP2, PCP4, CRABP1, GCA, NOTCH2NLA, KRCC1, CST7, ME2, AP3B1, IKBKE, ADGRE1, NDUFS4, WSB2, MAD2L1,
PRKCH, COX7B, CSTA, DCUN1D4, DRC9, RPL35, IFITM2, FABP5, HACD1, BCL2A1, SCGB1A1, SDHAF3, APBB1IP, DEFB1, IFT25, RGS4, CTR9, MYO1B, GSAP, HEBP2, PTPRN2, LILRA4, SPIN1, SLA, AKR1C2,
NPM1, ESD, SLIT1, F3, FCN1, GREB1, PCTP, NAMPT, HAUS4, CLDN10, ASRGL1, CLEC5A, EYA2, UBB, SKAP1, MEN1, FCMR, PDE4B, RBM3, PFN2, TMEM14B, RARRES1, EFNB3, ATP5F1A, CAPRIN1,
CLCA1, EFNB2, ATP5F1C, DAD1, ST14, GSTO1, BCAT1, ARMC1, IL1R2, SLC27A2, TRMT2B, COCH, DUSP2, FBXL2, CETN2, COMMD8, DNMBP, LRRC37A3, ALB, SYT11, DCAF16, LY6H, CCNB1IP1, HS2ST1, IL10RB,
DSP, GSTA1, NELL1, GLO1, EDEM3, AQP4, RPS25, PRB4, SPRR3, ANXA3, TAF9B, AMPD3, ARHGAP15, MAGT1, UQCRC2, UEVLD, TMEM231, ARPC5, BZW2, PEG10, NDUFB6, ERC1, CCL14

Link: https://ncbi.nlm.nih.gov/gene/4814
